Gene set: PF-00562151-00-5917
Species: Homo sapiens
Database: Harmonizome dataset CMAP Signatures of Differentially Expressed Genes for Small Molecules
Set type: small molecule perturbation
Association: gene-small molecule associations by differential expression of gene following small molecule perturbation
Measurement: gene expression by microarray

Increased expression (100):
- DOK4 (docking protein 4)
- MLLT10 (MLLT10 histone lysine methyltransferase DOT1L cofactor)
- EGR1 (early growth response 1)
- GRM1 (glutamate metabotropic receptor 1)
- LLPH (LLP homolog, long-term synaptic facilitation factor)
- HIPK2 (homeodomain interacting protein kinase 2)
- ATP2A3 (ATPase sarcoplasmic/endoplasmic reticulum Ca2+ transporting 3)
- VPS37A (VPS37A subunit of ESCRT-I)
- SFRP4 (secreted frizzled related protein 4)
- SMAD3 (SMAD family member 3)
- TMCC2 (transmembrane and coiled-coil domain family 2)
- PARP3 (poly(ADP-ribose) polymerase family member 3)
- NAA80 (N-alpha-acetyltransferase 80, NatH catalytic subunit)
- PKD2L2 (polycystin 2 like 2, transient receptor potential cation channel)
- ETV5 (ETS variant transcription factor 5)
- SPRY4 (sprouty RTK signaling antagonist 4)
- SNAP23 (synaptosome associated protein 23)
- MARK4 (microtubule affinity regulating kinase 4)
- EFNA3 (ephrin A3)
- EZR (ezrin)
- TNFRSF25 (TNF receptor superfamily member 25)
- EDRF1 (erythroid differentiation regulatory factor 1)
- RGS9 (regulator of G protein signaling 9)
- UBE3B (ubiquitin protein ligase E3B)
- MCL1 (MCL1 apoptosis regulator, BCL2 family member)
- DLG5 (discs large MAGUK scaffold protein 5)
- H1-3 (H1.3 linker histone, cluster member)
- RYR1 (ryanodine receptor 1)
- HDLBP (high density lipoprotein binding protein)
- SLC16A3 (solute carrier family 16 member 3)
- ARHGEF4 (Rho guanine nucleotide exchange factor 4)
- IDS (iduronate 2-sulfatase)
- OSBP2 (oxysterol binding protein 2)
- CALML5 (calmodulin like 5)
- STUM (stum, mechanosensory transduction mediator homolog)
- SIM2 (SIM bHLH transcription factor 2)
- PHLDA1 (pleckstrin homology like domain family A member 1)
- ADORA1 (adenosine A1 receptor)
- ADAM22 (ADAM metallopeptidase domain 22)
- ADAMTS13 (ADAM metallopeptidase with thrombospondin type 1 motif 13)
- TMEM40 (transmembrane protein 40)
- RUSC2 (RUN and SH3 domain containing 2)
- TNFAIP2 (TNF alpha induced protein 2)
- TRA2A (transformer 2 alpha homolog)
- EXTL3 (exostosin like glycosyltransferase 3)
- ATRNL1 (attractin like 1)
- PLCB2 (phospholipase C beta 2)
- MBNL2 (muscleblind like splicing regulator 2)
- TCTN2 (tectonic family member 2)
- ATP6V0A1 (ATPase H+ transporting V0 subunit a1)
- REST (RE1 silencing transcription factor)
- MAFF (MAF bZIP transcription factor F)
- VIM (vimentin)
- SNAPC5 (small nuclear RNA activating complex polypeptide 5)
- GPR143 (G protein-coupled receptor 143)
- PLD1 (phospholipase D1)
- GMPR (guanosine monophosphate reductase)
- DCAF4 (DDB1 and CUL4 associated factor 4)
- TNPO2 (transportin 2)
- LEFTY2 (left-right determination factor 2)
- FBXO21 (F-box protein 21)
- LIF (LIF interleukin 6 family cytokine)
- RNF39 (ring finger protein 39)
- TJAP1 (tight junction associated protein 1)
- MST1 (macrophage stimulating 1)
- DUSP6 (dual specificity phosphatase 6)
- BCAP29 (B cell receptor associated protein 29)
- EMC1 (ER membrane protein complex subunit 1)
- LYST (lysosomal trafficking regulator)
- DUSP4 (dual specificity phosphatase 4)
- PRX (periaxin)
- ZFP36L2 (ZFP36 like 2 zinc finger CCCH-type)
- CLCF1 (cardiotrophin like cytokine factor 1)
- SRRT (serrate, RNA effector molecule)
- SPN (sialophorin)
- NAV2 (neuron navigator 2)
- EHD2 (EH domain containing 2)
- TRIM10 (tripartite motif containing 10)
- ROCK2 (Rho associated coiled-coil containing protein kinase 2)
- RHBG (Rh family B glycoprotein)
- LATS1 (large tumor suppressor kinase 1)
- MAP1B (microtubule associated protein 1B)
- BARX2 (BARX homeobox 2)
- MALL (mal, T cell differentiation protein like)
- TAF1 (TATA-box binding protein associated factor 1)
- CACNA2D1 (calcium voltage-gated channel auxiliary subunit alpha2delta 1)
- CASP1 (caspase 1)
- POM121L2 (POM121 transmembrane nucleoporin like 2)
- FYN (FYN proto-oncogene, Src family tyrosine kinase)
- FCMR (Fc mu receptor)
- EPYC (epiphycan)
- FAM110B (family with sequence similarity 110 member B)
- BEGAIN (brain enriched guanylate kinase associated)
- ZNF202 (zinc finger protein 202)
- CCNK (cyclin K)
- ZBTB1 (zinc finger and BTB domain containing 1)
- GRM3 (glutamate metabotropic receptor 3)
- NFKBIB (NFKB inhibitor beta)
- BMP1 (bone morphogenetic protein 1)
- VWA5A (von Willebrand factor A domain containing 5A)

Decreased expression (98):
- HIRA (histone cell cycle regulator)
- RHBDD3 (rhomboid domain containing 3)
- GDAP1 (ganglioside induced differentiation associated protein 1)
- SLC30A3 (solute carrier family 30 member 3)
- CAMK1D (calcium/calmodulin dependent protein kinase ID)
- PLD3 (phospholipase D family member 3)
- OR1D2 (olfactory receptor family 1 subfamily D member 2)
- THNSL2 (threonine synthase like 2)
- DGCR5 (DiGeorge syndrome critical region gene 5)
- FAM120C (family with sequence similarity 120 member C)
- ZSCAN2 (zinc finger and SCAN domain containing 2)
- FAM30A (family with sequence similarity 30 member A)
- OR12D2 (olfactory receptor family 12 subfamily D member 2)
- SLC4A3 (solute carrier family 4 member 3)
- TAOK1 (TAO kinase 1)
- KCNS1 (potassium voltage-gated channel modifier subfamily S member 1)
- CYP1A1 (cytochrome P450 family 1 subfamily A member 1)
- S100A9 (S100 calcium binding protein A9)
- ELAVL3 (ELAV like RNA binding protein 3)
- PIN1 (peptidylprolyl cis/trans isomerase, NIMA-interacting 1)
- CDH18 (cadherin 18)
- TSGA10 (testis specific 10)
- PER3 (period circadian regulator 3)
- FRS3 (fibroblast growth factor receptor substrate 3)
- LINC03124 (long independently transcribed non-coding RNA 3124)
- C1QTNF3 (C1q and TNF related 3)
- DEPDC5 (DEP domain containing 5, GATOR1 subcomplex subunit)
- PCDHA5 (protocadherin alpha 5)
- SIPA1 (signal-induced proliferation-associated 1)
- SRPK3 (SRSF protein kinase 3)
- ARHGEF28 (Rho guanine nucleotide exchange factor 28)
- LINC00597 (long independently transcribed non-coding RNA 597)
- GPR68 (G protein-coupled receptor 68)
- HDAC11 (histone deacetylase 11)
- WFDC2 (WAP four-disulfide core domain 2)
- RAB40C (RAB40C, member RAS oncogene family)
- HIVEP3 (HIVEP zinc finger 3)
- DUX1 (double homeobox 1)
- ZNF747 (zinc finger protein 747)
- TM4SF5 (transmembrane 4 L six family member 5)
- PRAMEF11 (PRAME family member 11)
- LOXL3 (lysyl oxidase like 3)
- LOC100286895 (cell division cycle 27 homolog pseudogene)
- RAB3D (RAB3D, member RAS oncogene family)
- BCO1 (beta-carotene oxygenase 1)
- LILRA6 (leukocyte immunoglobulin like receptor A6)
- PDE9A (phosphodiesterase 9A)
- TRMT9B (tRNA methyltransferase 9B (putative))
- TSPOAP1 (TSPO associated protein 1)
- FSHB (follicle stimulating hormone subunit beta)
- MYH2 (myosin heavy chain 2)
- PGR (progesterone receptor)
- SREK1IP1 (SREK1 interacting protein 1)
- DNAJC28 (DnaJ heat shock protein family (Hsp40) member C28)
- SLC66A1 (solute carrier family 66 member 1)
- MINDY3 (MINDY lysine 48 deubiquitinase 3)
- LOC390998
- TESMIN (testis expressed metallothionein like protein)
- PALM (paralemmin)
- PRR34 (PRR34 long non-coding RNA)
- BTF3P12 (basic transcription factor 3 pseudogene 12)
- HSF2BP (heat shock transcription factor 2 binding protein)
- TFF2 (trefoil factor 2)
- POLH (DNA polymerase eta)
- MSC (musculin)
- EHHADH (enoyl-CoA hydratase and 3-hydroxyacyl CoA dehydrogenase)
- SCG2 (secretogranin II)
- FOXRED2 (FAD dependent oxidoreductase domain containing 2)
- ANXA2P3 (annexin A2 pseudogene 3)
- ARHGEF17 (Rho guanine nucleotide exchange factor 17)
- SPRY1 (sprouty RTK signaling antagonist 1)
- IGSF6 (immunoglobulin superfamily member 6)
- GEMIN8 (gem nuclear organelle associated protein 8)
- MMP17 (matrix metallopeptidase 17)
- STAG3 (STAG3 cohesin complex component)
- KIAA0319L (KIAA0319 like)
- GSTT4 (glutathione S-transferase theta 4)
- NME5 (NME/NM23 family member 5)
- ADRA2B (adrenoceptor alpha 2B)
- VNN2 (vanin 2)
- AFAP1 (actin filament associated protein 1)
- ZNF446 (zinc finger protein 446)
- MEGF8 (multiple EGF like domains 8)
- SPACA9 (sperm acrosome associated 9)
- JHY (junctional cadherin complex regulator)
- H2BC17 (H2B clustered histone 17)
- PCDHA9 (protocadherin alpha 9)
- RPGRIP1L (RPGRIP1 like)
- FGF22 (fibroblast growth factor 22)
- GATA4 (GATA binding protein 4)
- RAB33A (RAB33A, member RAS oncogene family)
- HCAR3 (hydroxycarboxylic acid receptor 3)
- SOX12 (SRY-box transcription factor 12)
- CORT (cortistatin)
- RAC3 (Rac family small GTPase 3)
- MTHFD2L (methylenetetrahydrofolate dehydrogenase (NADP+ dependent) 2 like)
- CRYAB (crystallin alpha B)
- TNFSF18 (TNF superfamily member 18)
